# Isoxicam

Organism: Homo sapiens
Source: Enrichr library LINCS L1000 Chem Pert Consensus Sigs
Set type: genes differentially expressed after treatment with a drug or compound
Resource: https://maayanlab.cloud/sigcom-lincs/#/Download

Up-regulated or higher (247):
MT1E, BEX1, AKR1C1, MAGEA3, ATAD2, SOX11, CCNF, CCT2, ADO, DDX3Y, GLTP, NACC2, UPF3B, KRT18, ATP6V1D, ORM1, LYZ, BLNK, SEMA3C, RFC5, HAT1, IFI6, EFNB3, JCHAIN, CFI,
POU2AF1, PWP1, RPS6KA1, HNRNPH1, DONSON, YME1L1, MT1F, KRT17, WFDC2, SMARCD3, LAPTM5, PIP, DLX2, KDM5D, KRT19, HMGN1, DTX4, STEAP3, C3, YEATS2, FUCA1, CARMIL1, SHC1, WWC1, RPIA,
TGFA, LOXL1, LYPD1, CFH, SRSF7, CDH6, DEFB1, IFI30, CAMK2B, PADI2, PCLAF, CAST, S100A8, THYN1, GAD1, ARL3, IPO13, SPINK1, KCTD14, RAMP1, CADPS2, RARRES1, NKX3-1, SALL2, SUPV3L1,
EIF5B, OXTR, PTN, NKX2-2, SSB, POSTN, KIF20A, METAP2, ATP9A, PDE4DIP, FEN1, GSR, MT1H, PFKP, CP, VOPP1, SPOCK1, NBEA, KRT8, ATP1A2, CFB, CXADR, AGRN, IFT25, AGR2,
MMP9, CTNNB1, CES1, PKIA, KRT5, GGCT, BPIFA1, OXA1L, NPTXR, NOP56, MECOM, TBL1XR1, CHI3L1, PLK2, KCNJ16, KRT7, CDC123, PBX3, LAT2, WNT5A, BASP1, LSM5, ID2, NFIB, TXNL4B,
FOXA1, PSMD2, LPCAT3, SYNE2, MXRA7, TAF9B, SYNGR3, CRH, CSPG5, IRS1, TPX2, RAC2, GPRASP1, ARID4B, ITGAE, CXCL8, LAMA2, SERPINA1, MT1HL1, SLC6A6, TRIM9, TGM2, RPS4Y1, TSPYL5, COL7A1,
EIF1AY, CHL1, ZNF239, TRIP6, IK, HSPA14, SH2B2, NUSAP1, MDK, E2F2, ADCY1, MSMB, KMO, EFHC1, TNFSF10, HP, CBR3, DIO2, RRM2, EPN2, SIRPA, BID, IFRD2, CRK, CCNB1,
CYP1B1, GSS, SYNM, TRPM4, TRIP13, MCM4, NELFCD, MCM10, FABP5, PLEKHB1, UBR7, MT1M, MAOA, JAG2, MATR3, LRP4, PSMA2, LMO2, PCNA, ALOX5, CYCS, NUP85, ID1, S100A2, TUBA4A,
MUC5AC, CDK5RAP1, MZB1, PCDH9, GSTZ1, GNAS, PHF20, PFN2, EPHA3, RANBP6, DPYSL3, FGFR3, G0S2, CETN2, BRD8, GOLGA8A, HOMER1, MT1X, ANXA5, TSPAN8, CDC25A, MYBPC1, ABHD11, TRA2A, COL5A1,
S100A9, GDI2, GREM1, TRIAP1, CEP55, EIF2S3, HSPA8, XRCC5, HK2, LBP, APLP2, BAG2, AKR1C2, TSPAN1, TM9SF3, SCAND1, SOD1, UPK3B, CD44, SFMBT1, SCG5, PRR15L

Down-regulated or lower (245):
A1CF, ABCB1, ADGRL4, ADIRF, AGTR1, ANKRD11, ANXA13, AOC1, AOX1, AQP1, AQP3, AREG, ARHGAP29, ARHGEF2, ARHGEF3, ASNS, ASS1, ATP11B, ATP6V0C, BBOX1, BCL10, BCL11A, BET1, BSG, BTG1,
CALD1, CAMK2N1, CCN3, CCNB2, CCNG2, CD2AP, CD46, CD55, CD83, CDC20, CDIPT, CDK19, CDK4, CEACAM1, CEBPG, CHAC1, CHIC2, CHMP3, CLEC2B, CLEC3B, CNIH4, COL15A1, COPA, COX17, COXFA4L2,
CPM, CRCT1, CTNND1, CTSA, CWH43, CX3CL1, CXCL11, CXCL3, CYP3A5, DAAM2, DAB2, DDIT3, DDIT4, DENND1B, DEPTOR, DLST, DNAJB1, DNAJB9, DNAJC12, DNASE1L3, DPP4, DPYD, DSC2, DUSP5, EDNRB,
EFHD1, EGR3, ELMO1, EMP1, EMX2, ENPP2, EPHX2, EPYC, ERBB3, FABP1, FGFBP1, FLG, FRMD4B, GBE1, GBP1, GIMAP6, GIPC2, GLRX, GLS, GNG11, GNG4, GPM6B, GPR88, GULP1, GYPC,
HAGH, HBD, HERPUD1, HMGCS1, HMOX1, HOXB7, HOXD1, HPGD, HPGDS, HSD11B2, IARS2, IFI27, IGF2BP3, IGF2R, IGFBP2, IGFBP4, IKZF1, IL1R1, INSIG1, INSM1, IQGAP2, ITM2B, JAM3, KCNK3, KCNK5,
KCTD5, KHDRBS3, KLF9, KLK10, KLK8, KRAS, KRT81, LDLR, LGR4, LMO4, LPAR6, LRRC32, MAFF, MALL, MAP7, MAST4, MFAP5, MGLL, MGP, MGST3, MMD, MSMO1, MTHFD2, MTUS1, MYO5C,
NAA60, NDRG1, NEDD9, NETO2, NFASC, NID1, NPR3, NR4A1, NRP1, NUPR1, P2RY14, PAPPA2, PCK1, PCK2, PDE2A, PDGFD, PDK4, PDLIM2, PEG3, PHACTR2, PHGDH, PHLDA1, PKN1, PLAT, PLCXD1,
PLPP1, PLPP3, PLSCR4, PLXNA2, PNRC1, PRUNE2, PSAT1, PTGER2, PTP4A1, PTX3, QKI, RAD23A, RAD23B, RAP2A, RASGRP1, RBP4, RFTN1, RHCG, RNASE1, RRAGC, SAMSN1, SCEL, SCGB1D2, SCGB2A2, SELENOP,
SERPINA5, SFRP1, SLC17A3, SLC22A3, SLC38A1, SLC47A1, SLC7A7, SLIT2, SMC1A, SMPDL3A, SOCS6, SPINK4, SQLE, SST, ST6GALNAC5, STC2, STMN2, TACC1, TARP, TFPI, TGFBR2, TGFBR3, THBD, THBS1, TIE1,
TIMP3, TM4SF20, TNFRSF21, TOX3, TPM4, TRIB3, TSC2, TSC22D3, TSPAN12, TSPAN13, TSPAN7, TULP3, UFM1, UNC13B, VCAM1, VEGFA, VPS28, VPS37B, WT1, ZNF331
